# MGS1394 Murine muscle 2d post treatment TLR4 agonist GLA SE v control PBS treated GSE43373

Organism: Mus musculus
Source: Enrichr library SysMyo Muscle Gene Sets
Set type: genes differentially expressed in disease samples or models against controls
Resource: http://sys-myo.rhcloud.com/

Down-regulated or lower (44):
0610009L18Rik, Acaa2, Adhfe1, Aldh6a1, Alpk2, Aqp4, Bcap29, Bmal1, Decr1, Eepd1, Fahd2a, Fbxo9, Fitm2, Fmc1, Fndc5, Gatd3a, H1f2, Hhatl, Idh3a, Lrrc38, Mdh2, Me3, Mpst, Mtfp1, Ndufs1,
Ndufv1, Nnt, Nrep, Oip5os1, Pitpnc1, Ppargc1a, Pptc7, Pxmp2, Retnla, Rilpl1, Rtn2, Scn4b, Sdhd, Slc25a12, Slc30a9, Suclg1, Thap12, Uqcrc2, Vegfb

Study: GSE43373
